Organism: Homo sapiens
Source: Harmonizome dataset LINCS L1000 CMAP Signatures of Differentially Expressed Genes for Small Molecules
Set type: small molecule perturbation
Association: gene-small molecule associations by differential expression of gene following small molecule perturbation
Measurement: gene expression by L1000 assay

Increased expression (57):
GFPT1, CD40, NVL, PLPP3, ARG2, COL9A2, SCNN1A, PLPP1, SCGB2A1, KCNK3, ASNS, PID1, TSPAN12, CYP4B1, S100P, HSP90B1, HSPA5, DDIT3, RBM34, ARNT2, SNX7, BCHE, CLGN, IDO1, PLA2G4A,
CPE, DIPK1A, UCP2, SOCS2, 1060P11.3, MATN2, ASS1, ST6GALNAC5, CHAC1, PPP2R5E, HSP90AA1, GREM1, SRP72, WIPI1, SEL1L3, MMP10, GRB7, PRUNE2, VEGFA, SUPV3L1, CCL5, CHMP4A, WARS1, NUCB2, RGCC,
LYZ, SLC7A5, HYOU1, OSBPL10, CAP2, EDEM1, LTB

Decreased expression (38):
ABCA1, APLP2, CD59, CST3, CYBA, DAPK1, DSP, EFEMP1, EGR3, EMP1, ENO1, F13A1, FABP5, FAR2, FEZ2, FMO5, FZD7, GSTA4, ID4, IRS2, KRT6B, MAFB, MFAP2, NAMPT, PI3,
PLTP, RPS4Y1, RRP8, SELL, SLC25A14, SRC, TAGLN2, TCIM, TFPI, TLR4, TM4SF1, UCHL1, VCAN

Set: BRD-K44781077_-666_MCF7_6.0_h_10.0_um
